Organism: Homo sapiens
Source: KnockTF
Method: differential expression after knockdown or knockout of a transcription factor or cofactor; direction is not given

Most changed genes, in the source's order (500):
BEX1, ZFP82, ZNF793, BDH1, UNCX, KLHL35, GTSF1, ARMCX4, CDYL2, ANO2, ZAN, SLC12A8, MFAP2, FGF13, GDAP1L1, CTSZ, PTPRZ1, GALC, SAMD9, PLAC4, NTSR1, MYO7A, KCND2, SSPN, RAX,
GRIK1, AVPR2, CLEC18B, ADAMTSL1, GATA5, THBS1, SLC13A5, ADHFE1, RGPD5, LPO, SNX19, RUNX3, BARX1, FAM110C, MIR573, LCP1, BASP1, CHRDL2, TLE6, FEV, GSG1L, DSCR8, SYTL5, HTR2C, RAB27B,
MAGEA3, PRKCB, FAM20A, AQP7, CTNNA3, CCDC154, RPLP0P2, GVINP1, PHEX, MAGEA6, SYT14, BEX5, APOBEC3B, ASPG, GPR83, OMD, KLK10, MTTP, GLIPR1, OR4D1, CASQ1, XDH, TMEM151B, CAPN14, COL2A1,
TRPA1, ZNF471, B3GALT1, PTP4A1, IKZF1, STC1, UBE2QL1, OLFM1, FLT3LG, ABI3, GPR18, KCNJ15, LY6K, TEX13B, AGAP5, SPACA4, FAM167B, CLCNKB, ANO9, SNORD12B, NAIP, SCARNA1, MIR3936, KCNA1, KCNMB3,
EHBP1L1, IFITM3, FAAH2, NEFM, PROX2, FHAD1, MAGEC1, FBXL7, SH3GL1P2, CSAG3, ZNF396, SALL4, TOX3, ZNF429, GABRA3, B3GAT1, SALL3, PDGFB, IMPG1, TTLL8, DMRTA2, STAR, CHODL, HS3ST6, LENEP,
ANKK1, ADRA1D, CGB7, ZNF781, POU5F1P3, ZNF737, SNORA13, PCDHA11, SCARNA6, PCDHGA10, ARGFXP2, NLRP6, LAMA2, TFPI, PAX7, SFRP1, GJB7, TCL6, PPP2R2C, GALNT5, STXBP5L, CALY, ATG9B, TAS2R4, SFRP4,
ASPN, CPZ, SASH3, CCNA1, ANXA1, ADAMTS14, TIMP4, CDC20B, TMEM200A, KCNV1, NPR1, KCNIP1, SPATA21, PLAC9, ZNF418, CR1L, HLA-DRA, MIR4261, PCDH20, NOD2, TLE2, LGALS3, IGSF21, CHST9, IGFL4,
TECTA, FZD10, HES2, BMP2, MAL2, OSBPL7, SEZ6L, SDS, FITM1, ST8SIA2, TTBK1, NCAM2, MAGEA8, COL6A6, SLCO3A1, PPP1R3G, NAAA, ACSL6, DOK7, KCNMA1, MARCO, GCKR, KLHL4, CKM, RARRES2,
PRR4, TSPO2, GABRG2, TACR1, TP53AIP1, COL21A1, PRDM7, ADPRH, GRM1, STK32B, ALAS2, TCHH, SLC6A20, TLR3, KLKB1, TMEM92, SLC26A5, KCNH6, TLR1, INHBC, NWD1, SNORA74A, MUC12, SNORA2A, MIR659,
USP17L2, SNORD62A, MGC27382, EIF4EBP3, IGSF1, ADAMTS6, IL17REL, LAMB3, ONECUT1, USP6, TYRO3P, KLHL14, MARVELD2, IGFBPL1, PROM2, CEBPD, CHRM3, CPNE5, BLK, BAAT, KLHL30, NIPAL4, ZC3H12D, OSTN, MIRLET7D,
ATAD3C, PCDHGB6, NEFL, CAPN6, TMSB4X, NUPR1, DOC2GP, CACNG4, MUC6, ZIK1, FBN3, SSTR5, SLC16A5, SLC16A11, MAGED4, ARHGAP40, AHNAK, DGCR6, G0S2, RPP25, B4GALT6, FMO3, TLL1, IRAK3, PDE6C,
KLF1, ROPN1B, SERPINC1, COL10A1, SRMS, PDE6B, HAVCR2, CCDC146, NDST4, DUOXA1, GCNT3, ZMYND15, TINAGL1, CORIN, NPFFR1, KCNJ1, SLC35F4, SCHIP1, SVOPL, FOXH1, CYB5R2, RIC3, PCSK9, SH3TC2, MRAP,
LGALS4, TRIM72, ZAR1, LRIT3, C2orf66, ENTPD8, C9orf152, CACNA1E, F5, SNORA16B, SNORD59A, SNORA2B, TSPAN19, SCARNA22, ARPC4-TTLL3, PCDHGA12, ZFP91-CNTF, PDXDC2P, MIR3128, C17orf78, KIAA1328, RND2, IGLON5, RAG1, SLC16A2,
TMEM132E, ZNF441, MIR17HG, ASXL3, ZNF285, TAF7L, BTBD8, COL9A2, MRO, ACAN, SLC16A7, SCN2A, SYT2, IL11, SCNN1A, PDE1A, CRHR1, PTCHD1, ATOH8, MEIS3, PAPLN, EXTL1, CUX2, TMEM179, C8orf48,
C1RL, ADAMTS2, DACH2, DTX4, TAL1, TRIB2, TBX21, P2RX5, CASS4, SFRP5, NXNL2, CMPK2, CPNE9, SERPING1, CACNA2D4, SPARCL1, CTSS, C3orf49, C8G, KCNJ10, HRH1, FAM180B, DCDC2B, ABCD1, CELF4,
CCT6B, TRAPPC8, CBFA2T3, PAK6, SLC6A1, GAB3, TMC8, ALDH1A2, OSMR, SCG3, SOX3, TMEM130, OPRL1, MYOD1, RSPH1, TRIM58, SYNPO2, KCNE1, THBS2, C2CD4A, FLI1, SHOX2, TBX15, GRIK3, TTC9B,
TMPRSS5, ETV1, PAK3, DNAH7, MAGEA2, GALNT1, SOCS1, CSDC2, MID1, YBX2, ZNF24, SYT16, GNAO1, GOLGA7B, ELFN1, PLEKHA6, PTGES, TNMD, ITGAL, LYZ, GABRP, SLC10A1, MMP9, KCNN4, RASAL3,
EPHX3, POU6F2, ANGPTL1, PRG4, TNN, BBOX1, ACE2, CCL25, RHBG, WDR38, POU2F3, CD27, LPAR6, SRRM4, KCNH1, ZNF660, ADAMTS16, ADAM12, TEKT5, PANX3, FGD5, PDZD9, GNA14, OXER1, KCNJ3,
PLB1, TGM4, PRDM9, RNF183, SPINT1, MYO1A, MEI1, NAALADL1, FAM153A, NEUROD2, COL8A2, PDE3A, GCNT4, C19orf18, RBM44, PRF1, GPR62, KCNB2, GPR39, PCDH9, LRRC14B, NLRP9, PDCD1, FSIP2, CSAG1,
GPRIN2, SARNP, SNORD37, SNORD67, LTC4S, ZNF847P, NPTXR, BTBD19, MIAT, SFTA3, BTBD18, SUMO1P3, PSMB9, MIR2116, PCDHGA5, NHLRC4, SLX1B-SULT1A4, MIR3671, MIR3178, HSFX2, TERC, NR2E3, TOP1P1, XYLT1, CPAMD8

Perturbed factor: CAMTA1 (DataSet_03_448)
